Set: CPC002 HA1E 6H-t 0070907-10.0
Species: Homo sapiens
Database: Enrichr library LINCS L1000 Chem Pert
Set type: genes differentially expressed after treatment with a drug or compound
Resource: https://clue.io/

Up-regulated or higher (49):
DTX2 BRCA2 CASKIN2 AHCYL2 UBR7 GRM4 JAG1 FZD9 NFATC3 B3GALT4 ASGR2 ZNF83 NR4A3 BABAM2 EID1 ZNF821 APOE PHC1 TGFBR2 NR2F6 PNLIPRP2 PTK2B TMEM109 KIF22 ZNRF4
IREB2 DNM1L POLR1HASP ZNF84 KDELR2 PAH PTMA CEP76 TEAD3 ITGB3 CYP11A1 BCAR3 IFNW1 GAR1 ENTREP3 MRM1 IFT81 ABHD2 CANT1 PRDX3 PATJ TANK ZP2 ZNF839

Down-regulated or lower (75):
ACTL8, CCZ1, ART1, CTBS, LAMP5, ATG12, EPB41L2, ATP2B3, RGS2, HBS1L, DCP1A, NMT1, LYRM1, FNDC4, ASAP3, AQP1, C6orf62, APBB1, C11orf71, DOCK5, CCNH, SMNDC1, TMEM230, CDC14B, PRCP,
CREB1, CATSPERG, BCLAF1, SPDL1, CALM1, CPS1-IT1, CITED2, COPS8, ARFRP1, TSPAN6, CRNN, ACTL7B, CCT8L2, FOXG1, CACNG4, HAVCR1, CCDC40, CCDC33, NOP14-AS1, DTNA, CACNG5, MPC2, ARHGAP25, DCPS, ATP2B1,
CALCB, BLVRB, CLINT1, CYP2A7, KBTBD11, CCL18, ARID5B, CLDN18, ZNF79, SLC5A6, TCERG1, ADCY2, TSKU, OPLAH, CPS1, CHPF2, AHSA1, PRKAR1A, CCDC59, HLA-DRA, MMP1, APMAP, NTRK2, CARMIL1, HOMER2
